A549 S-RUXOLITINIB 1ΜM 24H
Homo sapiens, Enrichr library Sciplex Drug Perturbation Signatures 2025

Set type: genes differentially expressed after treatment with a drug or compound
Resource: https://jaspar.elixir.no/

Up-regulated or higher (499):
CHD3, TLE5, DHX32, CENPU, DIAPH1, PRRC2C, CEP164, ATRX, TECPR1, FIGN, PDE8B, VPS13A, GPRIN3, ASAP1, STAM, VPS13C, IGF2BP3, HACD2, RABEPK, ERGIC2, USP42, RAB11FIP5, GPBP1, CCDC93, PAPSS1,
AP2B1, NSD1, USP39, MTCH2, FXYD2, BLTP2, AUH, WDFY3, VMP1, SPTBN1, SERBP1, MLKL, MFGE8, ZFAND5, RETREG3, SRBD1, NR3C1, HMGCR, CLIP2, PRP4K, NT5E, VPS72, MAP3K1, CMIP, PRKAR2A,
DDX56, ALDH3A1, OST4, QPCTL, RPL27, EXT1, DKK1, NPM1, MTBP, SH3GL1, KLHDC10, PRRC2B, CD59, TUBGCP5, SCD, COX4I1, RAB3GAP2, CENPF, REEP5, STIP1, LIMA1, RPS5, CLDN2, DNM1L, DENND11,
RNASEK, ZKSCAN1, ARFGEF2, CD320, LAMP1, ALDH1A1, HSPA4, S100A4, SNX17, CKAP4, SPATS2L, SETD2, CD151, HEATR5A, PBX3, SYNJ2BP, ASCC2, AHNAK2, MADD, SPOP, ARHGEF12, CORO1C, PLD5, HIPK2, LDLR,
ARL6IP5, NEDD8, KCTD3, BRD7, VEGFB, MORC4, ERLEC1, ELMOD3, PDK4, NQO1, RPS14, STK39, CD109, MICU2, PON2, SLC3A2, COX6A1, ALCAM, NTS, IGFBP3, IRS1, TPM2, CD63, PPP2R5E, G3BP2,
SF3B3, SMARCA5, FAM114A1, CAPN2, CORO1B, DNM1, SQLE, PROC, SAMD5, ADAM17, TNFAIP1, POTEF, PSMB5, PCNX4, ARHGAP18, MAPK1, ECE1, ZBTB44, CENPB, MYO18A, RAD9A, PLCXD3, LDHB, RPL19, RPL18A,
CCND1, TPT1, TM9SF3, TAGLN2, RSBN1L, RRP36, ZBTB35, MPZL1, PCNX2, SCAF1, MAP7D2, ACACA, KTN1, SSR2, KIF18A, TAX1BP1, SYT1, ABTB3, PHGDH, SLC12A2, COL26A1, PSME4, MAP7, BRI3BP, ZC3H3,
S100A6, CEMIP, AOPEP, HDLBP, PPP1CA, RC3H2, TAF1D, TCEA1, AKR1C1, EIF2AK1, YY1AP1, UTP14C, TPI1, PCDHB16, RAB11FIP1, XRCC5, BDP1, ITGB5, SERF2, STIL, MARCKSL1, ENO1, PPP1R12A, SOX9, ATE1,
URB1, CELSR1, RPL18, MZT2B, SH3PXD2A, FARP1, TBC1D4, GPAT3, NUCB1, SFTPA2, TMED3, FCHO2, LIMD1, SMYD3, TKT, RTN3, HEATR5B, TCF7L1, CDC42BPB, SOS2, STT3B, CAV1, TNS4, RPS8, EREG,
RPL15, MRPL19, USP22, EMC10, DYNC2I1, UGDH, IQGAP1, SLC25A2, TRIM28, SLA2, PDPR, CLU, SUCO, MUSK, DLGAP3, TMPO, MTR, SKIC3, IFT54, ATM, SGMS1, SIK3, RPS3, GOLGB1, ANXA2,
DNAJC1, RASAL2, KDELR1, EPHX1, ITM2B, GCLC, GRB2, ZNFX1, RERE, RIC1, RPS6KC1, TSPAN4, WWC1, PRDX5, LMAN2, EIF5AL1, TOB1, PRKAA1, HIF1A, THRAP3, LMNA, CCZ1B, CLINT1, RPS19, ANXA1,
SESN2, DCBLD2, KPNB1, ARRB1, NNT, TM4SF18, OSBPL9, KRT18, CYFIP1, R3HDM1, HEATR1, MFSD11, EZR, PIP5K1A, UCHL5, ECT2, RASSF8, SUZ12, RPS15, FTL, KNTC1, BLVRB, LPCAT3, SFSWAP, PIGT,
CALU, AAK1, PFN1, COX6B1, HMOX1, TBC1D16, BRCA1, EIF3E, P4HB, CPLX2, GNB1, ABR, KIAA0319L, MITF, RPL4, AKR1B10, KRT8, SLC25A13, USP11, GFOD2, NAE1, CYP24A1, CSE1L, BICD2, ALG8,
MYH9, RFWD3, ITCH, NFE2L1, KPNA6, PLOD3, PHKB, MPP3, SRGN, CREB3L4, S100A10, R3HDM2, TENT5A, SLC35B4, AGR2, SEC62, ELOVL5, PTPRJ, SNRNP70, HSF1, MAPK8IP3, RBBP7, TUBB, TK1, SYNCRIP,
INTS6, PTK2B, SPINT2, LRP10, TMCC1, TUBD1, AKR1C3, SLC7A5, SPRED2, UBE2D3, ACTN4, LMF2, HNF4G, PARK7, USP32, PALS2, LBR, OAZ1, ASPM, NBDY, COMMD1, RPL30, TCF20, ENAH, CTCF,
TYW1B, UBE2H, RALA, ATAD5, PTGES3, MRPL12, AKAP10, MTIF2, RPLP0, DDAH1, BCL2L1, BOP1, KDM4B, LAMTOR4, SMARCA1, FTH1, SLC2A1, SIVA1, DDX23, NCOR2, SUMF2, NUP214, GAPDH, ARSL, CD81,
POLR2L, ZBTB4, GGT1, NRCAM, DNAAF9, JUP, HSD17B12, DST, RRM2B, MGST1, PTGS2, BSG, N4BP2L2, SLC6A6, CLTA, PPM1G, RANBP10, DCP2, DCAKD, FASN, MAGT1, RBFOX2, GPX2, TOMM70, HCFC1,
WWTR1, NCAPD2, MCM6, RHOC, LHFPL2, USP7, UBL4A, CCNI, CERS6, POLK, HSPB1, NDUFAB1, ZNF217, FADS2, RFX7, AKR1B1, SOAT1, MAP3K2, NIPA1, TAPBP, NCKAP1, UBXN2A, PBX1, ATP9A, EGLN1,
OSBPL10, RELCH, CALR, ATP13A3, TBCD, ERO1A, PTGES2, VPS13B, ITPR2, MBNL1, ATXN2, NUMB, CERT1, B2M, SYNJ2, TGOLN2, FBXO21, CEACAM6, ZCCHC14, PKM, PAIP2, AHSA1, JARID2, DNAJC3, MARVELD2,
RPSA, ACSS2, RPS6KA6, SLC2A6, EIF3I, CTSD, RAPH1, MYADM, GPRC5A, CLPTM1, PDLIM5, RSPO3, TNRC6B, TOR1AIP2, ARL6IP6, RSF1, PRIM2, ITGB1, PRDX4, TXNDC9, ZNF248, ZNF787, ANKLE2, CUEDC1

Down-regulated or lower (500):
AATF, ABCC3, ABHD3, ABI2, ABL2, ACTN1, ADGRV1, AGAP1, AHCYL1, AKAP12, AKAP13, AKAP9, ALDH3A2, ANKRD11, ANKRD28, ANKRD44, ANTXR1, ANXA4, AP1S3, AP2A2, APBB2, ARFGEF1, ARHGAP11B, ARHGAP12, ARHGAP26,
ARHGEF28, ARHGEF3, ARID2, ARL15, ASCC3, ATG2B, ATP2A2, ATP2B1, ATP5MC2, ATXN10, ATXN3, AUTS2, BAIAP2L1, BAZ1A, BAZ1B, BAZ2A, BCAS3, BICC1, BMPR1A, BRAF, BRIP1, BZW2, CA12, CACNA2D1, CACNG8,
CACUL1, CADM1, CAMK1D, CAMK2D, CAPZB, CARHSP1, CCDC57, CCDC91, CCND3, CCSER2, CD2AP, CD46, CD55, CDC27, CDC42BPA, CDH4, CDK13, CEP350, CHD8, CKAP5, CLIP1, CMSS1, CNKSR3, CNOT10, CNPY2,
CNTNAP3B, COA1, CORO2A, COX5A, CP, CPSF3, CPSF6, CREBBP, CRIM1, CSGALNACT1, CTBP2, CTDSP1, CUTC, CYP20A1, DDX5, DDX52, DENND1A, DERA, DHX37, DNAH14, DNAJC11, DNPEP, DOCK4, DOCK5, DUSP16,
EFNA5, EGFR, EHBP1, EIF4G3, ELF2, ENOSF1, ENSA, EPDR1, EPS8, ERC2, ERICH1, ETV4, ETV6, EVA1C, EVI5, EXOC2, FAF1, FAF2, FAM133B, FAM13B, FANCL, FARS2, FBXL2, FBXO11, FBXW11,
FGD6, FGG, FHIT, FMN1, FN1, FNBP1, FOXP1, FSTL4, GABPB1, GABRB3, GATAD1, GBE1, GDI2, GGNBP2, GLIS3, GLS2, GMDS, GNA12, GNL2, GNPDA1, GOLM1, GOLM2, GOT2, GPATCH8, GPC6,
GPCPD1, GPD2, GRAMD1A, GRB10, GSE1, GSR, GTF2I, GULP1, H3-3B, HDAC8, HDGF, HECTD4, HGSNAT, HIP1, HMBOX1, HNF1A, HNRNPC, HNRNPUL1, HP1BP3, HPRT1, HSP90AB1, HUWE1, ICE2, IFT81, IGFBP4,
INO80, INPP4B, INTS10, IPO7, IQGAP2, ITFG1, ITFG2, ITGA2, ITGA3, ITM2C, ITSN1, KANSL1, KAT7, KATNBL1, KHDC4, KHDRBS1, KHSRP, KIF13A, KIF4A, KLF12, KMT2C, KPNA4, KRT81, KYNU, LARP1B,
LARP4B, LGALS12, LGR4, LIMCH1, LINGO2, LIPH, LONP1, LRBA, LRIF1, LRMDA, LRP6, LRPPRC, LTBP1, LUC7L3, LUZP1, MACF1, MACROD2, MAML2, MAML3, MAP1B, MAP2K4, MAP3K20, MAP4, MAP4K3, MAP4K4,
MAPK6, MAPK8, MBD5, MBTD1, MCU, MED13L, MEF2A, MEGF8, METTL16, MFHAS1, MGLL, MICU1, MIDEAS, MKI67, MKLN1, MLPH, MMAB, MORF4L1, MORF4L2, MRPL13, MSH3, MSI2, MTHFD1L, MTUS1, MUC5B,
MYCBP2, MYO1B, MYO1E, MYO9B, MYOF, MZT2A, NAA25, NAV1, NBEA, NBEAL1, NCOA1, NCOA2, NCOA3, NECTIN2, NEK9, NFATC3, NFIA, NFX1, NGLY1, NHSL1, NINL, NIPBL, NOL11, NPAS2, NR2C2,
NR6A1, NRAS, NRF1, NRP1, NSD3, NSMCE2, NUAK1, OLA1, OPHN1, OSMR, PALLD, PAN3, PAPPA, PAQR5, PARD3B, PATJ, PCCA, PCDH9, PCNA, PCSK6, PDE10A, PDE4D, PDIA4, PDS5A, PDZD8,
PHACTR2, PHACTR4, PHC3, PHF14, PHF21A, PHLPP2, PICALM, PIKFYVE, PIR, PITPNA, PKN2, PLA2R1, PLCB1, PLEKHA6, PLOD1, PM20D1, PPA2, PPM1B, PPP1R12B, PPP1R9A, PPP2CB, PPP2R5C, PPP6R3, PRDX1, PRKCA,
PRKCE, PRR11, PSD3, PSMD8, PTGR1, PTPN1, PTPN11, QKI, QSER1, RAB2A, RAB31, RAB6A, RAB7A, RABGAP1L, RALGAPA1, RALY, RARRES1, RASSF3, RBFOX3, RBL1, RBM23, RBM28, RBM6, RBPMS, RGS17,
RHOF, RHPN2, RIN2, RNF115, RNF121, RNF13, RNF213, RNGTT, RPH3AL, RPL11, RPL13A, RPL7A, RPS13, RSPRY1, RTF1, RYK, SCAF11, SCN9A, SEMA3A, SEMA3C, SEMA4B, SENP5, SEPTIN6, SETD7, SFXN5,
SH3D19, SH3RF1, SHANK2, SIPA1L3, SIRT2, SLC22A3, SLC23A1, SLC25A16, SLC25A37, SLC39A11, SLC6A4, SLC7A6, SLC9A7, SLMAP, SMAD2, SMAD6, SMARCC1, SMIM14, SMOX, SND1, SNX14, SNX8, SP3, SPATA6L, SPECC1,
SPG11, SPICE1, SPIDR, SPPL3, SRGAP1, SRPK2, SSH2, STAT3, STAT5B, STIM1, STK38L, STX8, SUMO1, SVIL, TACC2, TAF2, TANC1, TANGO6, TAOK3, TATDN1, TBC1D8, TBC1D9B, TBL1X, TCF12, TCP11L1,
TEAD4, TFAP2A, TGFBI, THRB, THSD4, THSD7A, TJP1, TLK2, TLN1, TM4SF20, TMEM117, TNFRSF10B, TNPO3, TNRC6A, TNS3, TOGARAM1, TOP2A, TP53, TPD52, TPRA1, TPX2, TRAPPC10, TRAPPC8, TRAPPC9, TSG101,
TSPAN14, TTC17, TTC27, TTF2, TUBA1B, TUBA1C, TXNRD1, UACA, UBAC2, UBAP1, UBAP2, UBE2G1, UBE2K, UBE3C, UBE4B, UBN2, UNK, UPF3A, URI1, USP34, USP36, USP9X, UTRN, VEZT, VGLL4,
VIRMA, VPS13D, VPS35L, VPS51, VTI1A, WASL, WDR33, WDR43, WDR70, WDR72, WWC2, WWOX, XIAP, YWHAG, YWHAQ, YWHAZ, ZBTB20, ZCCHC8, ZNF33A, ZNF518A, ZNF609, ZNF655, ZSWIM6, ZXDC, ZZEF1
